Organism: Homo sapiens
Source: Enrichr library LINCS L1000 Chem Pert
Set type: genes differentially expressed after treatment with a drug or compound
Resource: https://clue.io/

Up-regulated or higher (183):
PIK3R4, SKIC2, DNAJB1, HSPA1A, ALDOC, TNFSF10, MSN, PHC1, H2BC12, HLA-DQA1, MAPT, CYB5R1, ACSL3, RAB29, ATP10D, TMCO1, CCNG2, AP5Z1, RAB11FIP1, GRN, RNASE6, RIOK3, CALM1, ISOC1, YES1,
GOLGB1, ARHGAP29, CSRP2, THEMIS2, CAV2, TCTA, CRISPLD2, PNMA8A, YPEL5, SOX4, CD9, GNS, CCND3, LUM, FAM117A, POP5, CDKN1C, MALT1, EGR1, FOXO4, SQSTM1, CTSZ, MXI1, SPINK2, CORO1C,
GDE1, DUSP6, LRPAP1, POLR2J, CTBP2, RPS6KA2, BHLHE41, KRT17, CITED2, INSM1, CDKN1A, COTL1, IER5, CYLD, SLC35A3, HLA-E, RNFT2, JUNB, EZR, ATP6V0E2, CD47, FUCA1, KLHL24, PRPF4, ANO10,
LDHB, EFHC1, RUBCN, ABCG1, ARHGEF18, RRAGC, SKAP2, CAP1, CSRP1, SHC1, RAD9A, SPINT2, GLA, SCPEP1, ENPP4, UCHL1, LGMN, TPM2, ZDHHC11, GUSBP3, IFI27, PLA2G15, NEAT1, HERC5, PSAP,
ARF3, RRAGD, COL4A3, ABCF3, CDK5RAP3, ICAM1, STX1A, GM2A, DSE, TUBB2B, HBP1, TPD52, RNMT, RAP1GAP2, GNA11, IFT57, H1-2, UCP2, BTG2, NELFE, CHGB, COL1A1, TSPAN13, AKAP8L, FZD2,
TAX1BP1, TPP1, ATG2A, CYBB, POSTN, SPOCK1, JUND, WDTC1, IFIT1, DMXL2, IFI44L, KCTD5, H2BC12L, GSDMB, PER3, STXBP1, ADGRL1, H2BC5, H2AC6, VIM, MLF1, SERPINE1, ATP6V1D, NEU1, RPS6KA1,
CHIC2, PALLD, LTA4H, SNN, IRF8, RND3, ZBTB18, PDE6D, CXCL13, NFIB, TUFT1, CLDN3, CAV1, ID2, DSTN, PLEK, PRKAR2B, LIMCH1, MAGEB2, GNAI2, HK1, ACBD3, GPR137B, OAT, CHMP1B,
HMG20B, STAT1, IRF7, KRT7, SLC25A4, IFI6, MMP7, ST3GAL5

Down-regulated or lower (213):
PBK, KCNE4, WIPF1, SNX5, SNTB1, ERBB2, MAD2L1, SLC1A5, IL1R2, ALCAM, PGM1, ZMYND11, CAMK2N1, APOA2, GREB1, GPX2, CD1E, CD27, GSTO1, SPP1, BCHE, SERPIND1, CASP7, CDH2, AQP3,
CD99, IPO5, NR1H2, HNRNPA3, ETFB, FGA, MRPL15, TM4SF1, AFP, TGFBI, SERPINA7, CRYZ, SERPINH1, LGALS3BP, ALDH1A1, SPTAN1, ADM, ALDH18A1, ITIH2, SCCPDH, HNMT, KRT13, EIF1AY, CRIP1, PLP1,
SYPL1, RCN1, ERO1A, GINS2, SPRY1, MAP4K4, NCOR1, CCND1, ASGR2, MAPK13, RHOBTB3, CA12, IL1R1, FGFR3, RBP4, CCNA2, CD93, CDK1, TTR, TGFBR2, NID2, MSLN, ATXN10, DKK1, RBPMS,
APOB, ALDH5A1, PHACTR2, TF, LRRC41, XBP1, COL6A2, NBN, RAPGEF5, MYC, SLC25A15, UBE2C, CLEC11A, S100A10, SORBS2, KDM5D, MCM5, MYRF, USP7, ZWINT, TNS3, MUC16, IGFBP2, PAICS, KRT23,
ITGB5, HYAL1, HMGB2, COL6A1, MGST2, F5, FN1, AKR1C2, SLC7A11, COL18A1, KEAP1, PLEKHJ1, PTGER3, ERBB3, VCAN, QKI, SLC16A7, NETO2, CDK2AP1, DCTD, TXNDC9, COL9A3, AK4, APOA1, RAD23B,
ANPEP, CTSH, SLC16A3, AMBP, S100P, PCSK6, APOH, FGG, CA9, NNT, CFB, ACAA2, COMT, STMN4, ADI1, LEF1, KLK10, HIF1A, NSMAF, IFITM3, ARSL, LAMC1, ROBO1, SDC2, ANK3,
ACSL4, LAMB1, SERPINF1, AGT, ABAT, AEBP1, AKR1C1, TLE1, ANXA4, HDDC2, SERPINA1, IGFBP1, CCL20, POLE2, PCLAF, TP53, SLC2A10, HSPD1, PLPP3, DLK1, HMGA2, IGFBP4, NID1, GBE1, FOSL1,
SLC27A2, ALDH3A1, ANP32B, TNPO1, GASK1B, BAZ1A, PHLDA1, TLCD3A, TMEM123, RGCC, MAFF, ACTR3, SPTBN1, EREG, DLC1, PLK1, AKR1B10, AHSG, YWHAH, LYZ, HGSNAT, TNNC1, PSD3, ACSL1, ADH1C,
ZFP36L1, FGB, SIAH2, AKT1, ZHX2, SHMT2, WWP1, TYMS, AKR1C3, TSPAN6, PPIB, GLUD1, CFI

Gene list: LJP008 HEPG2 24H-pracinostat-10
